# Moclobemide-266 mg/kg in Water-Rat-Brain-3d

Organism: Rattus norvegicus
Source: Enrichr library DrugMatrix
Set type: genes differentially expressed in rat or human cells and tissues after a compound
Resource: https://ntp.niehs.nih.gov/drugmatrix/

Up-regulated or higher (239):
Abca2, Acly, Acsl3, Adnp, Adora3, Agpat4, Agt, Aldoc, Ankrd13c, Ap1s2, Apod, Aqp4, Arhgap21, Arrdc2, Arxes1, Asic3, Asxl1, Atp1a3, Atp5mc2, Atp5mc3, Atp5pb, Baat, Banf1, Bcas1, Bex3,
Bsn, C17h6orf62-ps1, C19h1orf198, C1qbp, Camk2b, Camk2g, Camta2, Canx, Capn15, Cbln1, Cbx6, Ccdc136, Ccdc47, Cd63, Cdipt, Chd4, Chgb, Chst10, Ckap5, Cldn11, Cnksr2, Cnot10, Cnp, Col4a1, Col9a2,
Copa, Cox5a, Cpne9, Csrp1, Cycs, Dab2ip, Dapk1, Dbndd2, Ddc, Dennd2b, Dennd5a, Dot1l, Dstn, Dyrk2, Eef2, Efr3a, Egln1, Eif4g2, Elavl3, Enpp2, Epb41l1, Ergic1, Exosc4, Fads1, Fam107a,
Fam237a, Fbxw11, Fgfr2, Furin, Gabbr1, Ghdc, Glcci1, Gldc, Glmp, Glod5, Gng3, Grin2c, Gsta2, Gstm1, Hectd1, Herpud1, Hipk1, Hmga2, Hnrnpa1, Hnrnpk, Hnrnpm, Hpcal1, Hr, Hrg, Iars1,
Igfbp2, Igfbp5, Il16, Inhbe, Irf2bpl, Itga7, Itm2c, Kat2b, Kif2a, Kmt2b, Lage3, Laptm4b, Lgi3, LOC100125365, Ly6h, Lzts2, Macroh2a1, Mag, Map1a, Map2k1, Map3k12, Marchf6, Mast4, Mbp, Med1,
Med25, Mgat3, Miga2, Mmp2, Mobp, Mrfap1, Mrps5, Msl2, Mtus1, Mxd4, Myh9, Ncoa1, Ndrg1, Ndufa5, Ndufb8, Ndufs7, Nedd4, Nefm, Neurod1, Nisch, Nlgn2, Nnat, Notch2, Npm1, Nptxr,
Nrbp2, Nrep, Osbpl9, Pabir1, Pan3, Paqr6, Pcsk1n, Pecr, Perp, Pgam1, Pgap6, Phpt1, Pias1, Pip5k1c, Pitpnm1, Pkp4, Ppp2r1b, Ppp4r3a, Prdx2, Ptpn11, Purg, Rab6a, Rack1, Rap1gap, Rbp1,
Reln, Rere, RGD1561181, Rhog, Rims1, Rmdn3, Rmnd5a, Rnf112, Rpl10, Rpl23, Sars1, Sc5d, Scn1a, Scn1b, Scn4a, Sec11c, Sec22b, Secisbp2l, Selenom, Septin4, Serpini1, Sesn1, Sf3b2, Sf3b3, Shank3,
Slc12a2, Slc12a5, Slc32a1, Slc38a2, Slc6a1, Slu7, Snrpel1, Son, Sorbs1, Sparc, Sptbn1, Srsf11, Synj1, Syt4, Tacr1, Tagln, Tcf4, Tcp1, Tfg, Timp4, Tmem50a, Tmem50b, Tmem59l, Tob2, Tppp3,
Tpt1, Trak1, Trim2, Use1, Vamp1, Vim, Vps51, Vsnl1, Wbp2, Zc3h7b, Zcchc7, Zfp180, Zfp330, Zwint

Down-regulated or lower (361):
Abhd14b, Acta2, Adam15, Adora2a, Adra2b, Agrn, Akr1a1, Alas1, Alcam, Amfr, Anapc11, Anapc2, Ank2, Ankfy1, Ap2m1, Apoe, Appbp2, Arhgap11a, Arid2, Arl8b, Arpc1a, Atp1b1, Atp2b1, Atp5f1a, Atp5f1c,
Atp5f1d, Atp5mc1, Atp6v0b, Atp6v0e2, Atp6v1c1, Atrnl1, Baiap2, Bap1, Bnip3l, Bri3, Bsg, Btbd10, C18h18orf32, C1qtnf4, Cabp1, Cacna2d1, Cacna2d3, Cacnb3, Calm2, Calm3, Camk2a, Camk2n1, Cavin3, Cbln2, Ccn3,
Cdc42, Cfl1, Chd3, Chmp5, Chst2, Clta, Clu, Cnrip1, Coa5, Cops9, Cort, Cox14, Cox17, Cox7a2l, Cox7b, Cplx2, Cpne3, Crym, Csde1, Ctss, Ctxn1, Cx3cl1, Cxcl12, Cyp51, Dalrd3,
Dctn5, Ddi2, Ddn, Ddx27, Dhrs7, Dkk3, Dlgap4, Dpcd, Dync1i1, Dynll1, Eef1b2, Egr4, Eif3h, Elfn2, Elmod1, Enc1, Epha4, Fabp7, Fam120a, Fam76a, Fbxo11, Fcf1, Fdx2, Ar, Fkbp1a,
Fmnl1, Fth1, Fyttd1, Gadd45gip1, Gap43, Gars1, Gbe1, Gda, Glod4, Glrx3, Glul, Gnb1, Gng13, Gng2, Gpc1, Gpm6a, Gpr85, Gpr88, Gria2, Grin1, Grm3, Gstm5, Guk1, Habp4, Hdac11,
Hk1, Hmgb1, Hp1bp3, Hpca, Hpcal4, Hrh3, Hsbp1, Hspa8, Htra1, Ibsp, Ift38, Isyna1, Kcnb1, Kctd1, Khk, Kifap3, Klc1, Pnp, Kpnb1, Lamp1, Ldha, Ldhal1, Ldhb, Lin7b, Lmbrd1,
Lmo4, Lrrc7, Luc7l2, Lzts1, Macir, Mal2, Manbal, Map1b, Map2k5, Mapt, Marcks, Matk, Med10, Meg3, Mfge8, Mfn2, Mgat4b, Mgll, Mif, Mims1, Mlip, Mmd2, Mob4, Mpc1, Mrps35,
Mt3, Mtcl1, Mtpn, Nalcn, Nap1l1, Ncald, Ncbp1, Ncdn, Ndufa10l1, Ndufb11, Ndufv2, Nedd8, Negr1, Nell2, Nipsnap1, Nit1, Nme1, Nptn, Npy, Nrsn1, Nsf, Nsmf, Nudt16, Nudt16l1, Nudt21,
Nudt3, Nudt4, Papss1, Park7, Pcdha4, Pcp4l1, Pde10a, Pdp1, Penk, Pex2, Pgrmc1, Phyhip, Pi4ka, Pip4k2c, Pkig, Plk2, Plpp3, PMF31, Pmvk, Pnck, Popdc2, Ppa1, Ppp1ca, Ppp1cb, Ppp1r12c,
Ppp1r1b, Ppp1r9b, Ppp2cb, Ppp3ca, Ppp3cb, Ppp3r1, Prelid1, Prex1, Prkcz, Prph, Psat1, Psenen, Psmb3, Psmb4, Psmb7, Psmd13, Psmd6, Ptgds, Plp1, Ptn, Ptprj, Ptprn2, Pts, Puf60, R3hdm1,
Rab26, Ramp1, Ran, Ranbp9, Rapgef4, Rasl10a, Rasl10b, Rev3l, Rexo2, Rgs2, Rgs4, Rpl12, Rpl21, Rpl29, Rpl32, Rpl39, Rpl6, Rps10, Rps11, Rps15, Rps19, Rps20, Rps3a, Rps6, Rps8,
Rraga, Rtn1, Rtn2, Rtn4, S100a13, S100b, Sae1, Samm50, Sccpdh, Scd2, Scg5, Scn3b, Scoc, Scp2, Sdhb, Selenof, Selenoh, Selenow, Serp1, Sh3bgrl3, Slc17a7, Slc25a36, Slc25a4, Slc39a10, Slc6a18,
Smad5, Smap2, Smim48, Snap91, Snapc2, Snapin, Sncb, Snn, Snw1, Sorbs2, Spcs3, Spetex2gl1, Sptbn2, Srsf5, Sst, St3gal5, Stard7, Stau2, Stmn1, Sub1, Syt17, Syt5, Sytl2, Tac1, Tbca,
Tjp1, Tle5, Tmem11, Tmem147, Tmem14c, Tmem205, Tmem222, Tmem256, Tmem80, Tnfsf12, Tollip, Tomm20, Tomm22, Tpsb2, Trappc2, Ttyh1, Tyro3, Ube2e2, Ube2g1, Ube2z, Ubl3, Ubqln1, Uchl1, Uqcc2, Uqcrh,
Usp38, Usp5, Vdac2, Vps4a, Wdr54, Wrap73, Wsb2, Ypel3, Ywhae, Ywhag, Ywhah
